BRD-A21877498
Homo sapiens, Harmonizome dataset LINCS L1000 CMAP Chemical Perturbation Consensus Signatures

Set type: small molecule perturbation
Association: gene-small molecule associations by differential expression of gene following small molecule perturbation
Measurement: gene expression by L1000 assay

Increased expression (215):
SFMBT1 MGST2 AP3S2 PYCR1 GLB1L2 TTC12 KYNU RHPN1-AS1 CYB561D2 LDB3 TMED3 SLC16A6 SLC4A8 KPNA1 DIO2 RAB30 CCNO KIAA0753 BTRC CADM3-AS1 MED31 TSGA10 CD1B MYOM2 DNAAF1
RAB25 CBY1 KIF5C MCAT PPCDC SMOX MB ELOVL1 LRRC49 CTLA4 THAP10 ELP5 LDOC1 GRIN2B SCUBE2 ZNF180 FAM90A1 ZBBX SMARCD2 KNOP1 PAFAH2 POMZP3 GCAT CFAP44 ZFYVE9
PIGB ZNF764 TJAP1 SLC22A14 MAK SMPD2 EFNA4 UTRN PGAP4 MLYCD KRT8 MSMB CDCP1 AQP3 LINC01565 TMEM127 DNMT3L TMEM134 IFNB1 SCAND2P POM121L9P RBM47 ALOX12 TRPM8 GSTT2
DCAF11 WDR73 CLXN KCNJ6 PPP1R9A ZNF593 LAMA5 SLC7A11 KHNYN RNFT2 PEX11A ADM STOML1 NFKBIE EGLN3 CD1E REXO5 OR7E14P PTGS2 ALOX15B EPM2A RFPL3 RFPL2 HPCAL1 ZDHHC4
SORCS3 ITGB1BP2 DUSP4 SDF2L1 YIPF2 DHRS2 PHKA1 IGFBP3 SLC11A1 SLC5A7 GPRC5B AMBN DNAI7 CASP1 GRAMD1B FKBP4 INSL4 CLGN USP3 OAZ2 CASP5 PDE4B C1orf56 CLDN8 CPA4
PRKACA BTNL2 SLITRK2 LOXL3 IRF5 HTR4 BAIAP3 PKP3 VPS50 MKS1 SMG9 ABHD11 IL1B ANKEF1 PCDHB1 UBXN6 VEGFA PYROXD1 MYBPC1 MS4A5 BTD NR2E1 TRPV6 PLA2G7 SPAG4
ATP6V1F TRADD CLEC5A SCN2A EPN3 LYZ FABP7 NADK FKBP2 RLBP1 PACSIN3 TXNRD3 PLA2G5 ZNF419 PARP16 TGFA EFCAB6 HIRA CENPBD2P MFSD6 CPVL TMEM40 TMEM158 SLC14A1 CDH10
TNFAIP2 STX4 R3HCC1L AAGAB GPRC5A PHEX ZNHIT2 ARRB2 OAZ3 KIR2DL4 DDX10 GALNT3 FOXA1 THAP7 PYCR3 HLA-DRB6 OPN3 TTC21B AKAP3 NKX2-5 ZNF134 RRP7A DCLK2 SLC25A37 ADAT1
LYZL6 P2RY1 OSGIN2 RAB36 THOC5 ALOX5 LGSN NTRK3 HSPA1L FGFR3 AGO4 NSUN3 COMT LY6E PPP1R3C

Decreased expression (203):
SEM1 CDO1 CDH11 ITGAV PPFIA1 DDR2 COL5A1 BHMT2 LUM PDS5A SF3B1 CYP3A4 PCF11 LTA HLTF TTR LOC730101 NHLH2 FAT4 SERPING1 PPA1 HNRNPA3 CLEC1B CD248 IL6ST
HADHB SLC17A9 COL6A1 ITGA4 PCOLCE CEACAM21 FABP4 SLC38A4 ABCB11 EXTL2 PJA2 FBLN5 AGT MFAP4 PAFAH1B1 TBCA TARDBP ADH1B SPIN1 SH3PXD2A SULT2A1 ALAS1 SPTAN1 MMP2 ITSN1
SUCLG1 ATP1A1 KIF11 ACAP1 SLC10A1 DICER1 GALNT10 HYAL1 SERPINC1 APOE PRRC1 SEPTIN11 HAND1 CPB2 OGDHL SERPINA10 TSC1 APOA2 ETNK2 CDYL SMPD1 GPR153 TRAF5 MASP2 PLPPR4
PER3 MFAP2 NPR2 OLFML3 DCTN6 KNG1 C9 BAAT CALD1 ADAM12 CHD9 SNX7 PRPSAP2 BUB1 CFHR2 CENPE RNF44 FNBP1 ROCK2 RNF4 MTR SERPIND1 FAM110B AVL9 NR1I2
DHFR PDGFRA EPYC FERMT2 PPP1R16B HAO1 DACT1 MAN2A1 MBL2 MAP4K1 UGT2B4 PRRC2B LHFPL6 CPN2 GUCA1A CRHBP HOXA4 UNC13B TUBA1C FABP1 COL3A1 RIDA AQP1 APCS HP
F9 HOXA5 APOC3 BPTF MBIP F2R HPR PLG TSLIG3A GTF2E2 CCNB1 TMEM176A C2 F12 GSTA4 CUL2 BCL2 NRG1 SLC30A5 PKN2 SPP2 EIF4G3 H2BC5 CCL19 SELENOP
TDO2 NDC80 MTREX IL32 CCNG1 HELZ C8B ORM1 FGL1 MDH1 TSPAN3 PBK SMYD3 SART3 C8A FUBP1 LY6G6D KIDINS220 FBXW2 PTPRD CYP2C9 PTCH1 TIMP3 H2BC14 ABCA6
NISCH SENP6 ASPM ZNF24 SOWAHC GLYAT EHHADH LEPROTL1 SERPINA7 TUBB2B KCNC3 EP400 MOB1A FZD1 STMN2 F13B PPIP5K2 FLRT2 CTSK HAMP LAPTM5 TNIK ARG1 PURA DIAPH1
MAT1A PROS1 H2BC9
